Organism: Homo sapiens
Source: Enrichr library LINCS L1000 Chem Pert Consensus Sigs
Set type: genes differentially expressed after treatment with a drug or compound
Resource: https://maayanlab.cloud/sigcom-lincs/#/Download

Up-regulated or higher (246):
EPYC, ABCC4, PLOD2, PSMF1, MRPS12, WDR74, LYN, CAMSAP2, TPSAB1, LCMT2, VWA1, ECHDC3, LYPLA1, SLAMF8, IDO1, CLEC2B, MOCOS, PRDX4, STOML2, CDKN3, CXCL9, CYP1B1, RAD51C, MAN2A1, SRM,
HSPA8, CADM1, CYB5A, TXNL4A, NUP155, RMDN3, OLFM1, ORM1, CENPN, PLEK, GRWD1, F3, PSMG1, FDX1, MN1, TESK1, TFRC, FBXL12, TOP2A, FKBP14, RANBP1, RSU1, TNFAIP8, COL5A1, KIAA0753,
CD79A, REG3A, ANPEP, HIC2, ABCF1, MPZL2, TENT4A, AURKA, MNDA, DERL2, COMMD10, PAX5, CRKL, GZMK, CYREN, NBL1, PBK, CXCL10, MSH2, CCL8, MECOM, FBLN1, C1QA, HMGCS2, SPDEF,
GALNT7, BASP1, SLC35F2, GALNT2, HUS1, KRT17, PITX1, MARCKS, TIMM9, DBF4, DNAJA3, CREB3, MELK, ATP2A3, GLUL, ARHGAP5, TMEM158, AK4, COBLL1, ODC1, ITGAE, MALL, CAND1, KMO, CPE,
UBE2C, LMNB1, MYBL1, CCL5, PFN1, APOB, SAR1B, ASPM, SUPV3L1, RREB1, PGAM1, RPS4Y1, SLC6A8, EIF5B, GPX1, MRPL12, CSTA, PSMC3, UNC13B, TYROBP, HIRA, SFRP4, SRRD, GNA15, ALOX5,
CCNA2, RIPK4, MCTS1, SSBP2, GNMT, CDCA3, LPCAT1, LSM5, BNC2, TFAP2C, TSEN2, RAB8A, UMPS, PLEKHM1, GNG11, SLC1A3, CCNF, PARP1, FEN1, RAD1, PSME3, DLGAP5, IDH3A, REEP5, RRM2,
CENPE, GJA1, MRTO4, SDC2, GZMA, IDE, FGFR2, CXCL11, NLGN4X, PAK1IP1, CTSH, SNAI2, STIMATE, RRP15, LYZ, HCCS, PAICS, HMMR, PURA, KIF20A, IL7R, IMP3, CHMP6, SPDL1, NKX3-1,
TYMP, RNF167, CEP55, DCXR, LPAR6, GBP1, PLK1, CRELD2, HSPA4, CPS1, ATAD2, SHOX2, NUSAP1, PGC, PRC1, SERP1, LOX, COMP, VAMP8, ATXN10, KIF18B, ALDH1A3, SRD5A1, TIMM8A, SDF2L1,
CA2, GSTA1, PPP1R3C, CCN5, SPC25, PEX11A, PDE10A, TPSB2, DHRS3, RAD23B, MAMLD1, SKP2, ARNT2, CD93, FCER1G, FARSA, OIP5, FGL2, AKR1B10, MMP13, GINS1, SNAP29, CHN1, GTSE1, NDUFB6,
DDX21, PCNA, TTPAL, P3H2, COL15A1, NMU, FASTKD3, CALD1, GUCY1A1, MRPL3, C1QB, ZNF395, PLA2G4A, CEBPD, PDCD6, GREB1, CCNB1, CLEC5A, SNRPB, RAB4A, SET

Down-regulated or lower (244):
EFNA1, PAM, SLC27A2, F2RL1, IRS2, SRPX, CCNG2, FGFR1, PTN, CYFIP2, MYC, CHMP2A, PDGFRA, CLDND1, TPPP3, CXCL8, ACTA2, HIVEP2, MT1X, GNAS, LY75, HTATIP2, GRIA2, PROM1, SYNJ2,
KRT23, TGFBR3, CXCL5, CD59, HOXB6, MAP1B, OPTN, VAT1, NPIPA1, TFPI, COL9A3, PALLD, DACH1, SORBS3, RIPOR2, SERPINA3, NFATC3, SEMA5A, PAK1, KIF1A, WDTC1, LXN, TUBB2B, MT1G, NEBL,
PLPP2, APOD, BGN, DDX42, CELF2, ME1, PLAUR, JAM3, SLC67A1, PIEZO1, MT1H, TNFRSF10B, DKK3, ECM1, ZNF83, MYLK, BCAS1, PLAT, ABCB1, BRD2, CXADR, RTN3, ADD3, GSTZ1, PLEKHB1,
MTA1, SYT1, PELI2, ZDHHC11, TNFSF10, TAC1, CLDN3, TLR4, GNA14, BAMBI, CXCL1, NDRG4, PNRC1, MGP, DLK1, HIP1, C7, RELB, ID4, CAST, EDN3, SLC44A1, ECHDC2, FN1, PNMA8A,
EMP1, PAQR6, MAOB, PHF21A, DST, CFTR, SERPINA5, PRKAR2B, NBEAL2, C1RL, FBLN5, HTRA1, CCN2, DEGS1, TNNT1, COCH, CXCL2, PIK3IP1, GPM6A, PRUNE2, TJP2, SQSTM1, WIF1, OGDHL, CST1,
SPRY2, RND3, IGHMBP2, SLIT2, ITPRID2, SNAP25, TSPAN7, MMP7, OARD1, LRRN3, NFAT5, KBTBD11, MUC13, CLIC5, SPP1, ACAT1, E2F2, SOSTDC1, ADAM8, MT1F, PEG3, MT1E, QPCT, ALDH3B1, NFASC,
RND2, VIM, ARMCX1, CD9, CEACAM6, MSLN, CXCL6, AGTR1, MT1HL1, TCIM, LGALS4, ARL6IP5, TXNIP, LGALS1, GABRP, MAGED1, BAG3, UCHL1, MYO6, ABCA8, FAR2, CCL20, TARBP1, CCL21, MT1M,
MBNL2, SPATA20, CDKN1A, PTX3, VSNL1, NEK9, HMOX1, JUND, GOLGA8H, FGF9, CXCL14, DLD, CD44, MACF1, AZU1, AGTPBP1, JAG1, ATP10B, RARRES1, BEX1, SPARC, ERBB4, CXCL3, EFHD1, PLA2G4C,
CLU, SIX1, HGF, PTPRN2, MLF1, WLS, S100A11, CEACAM5, KLHL24, STUB1, TSPAN8, TIMP1, F2R, CH25H, TUBA1A, ST6GALNAC2, RBP1, SFRP1, RGS4, RRAGD, PLSCR4, MXI1, TF, GRAMD1C, P4HTM,
RAB11FIP1, TM4SF1, PLIN2, EFHC1, MYB, AKAP9, SPRY4, SCPEP1, ACTN1, GULP1, SELENOP, MT2A, ABCC3, DNAJC6, KLK5, OAT, PIM1, SMAD3, CASP10

Gene set: Levonorgestrel
